# BRD-K54256913_MK-1775_HEPG2_24_h_1.11_um

Organism: Homo sapiens
Source: Harmonizome dataset LINCS L1000 CMAP Signatures of Differentially Expressed Genes for Small Molecules
Set type: small molecule perturbation
Association: gene-small molecule associations by differential expression of gene following small molecule perturbation
Measurement: gene expression by L1000 assay

Increased expression (86):
SNHG32, ELF3, SERPINE1, TWF2, DNM3, LAMC2, PALLD, CCND2, NIBAN1, SCRN1, DDIT4, PHGDH, EPS8L2, FDXR, TFPI2, PPFIBP1, RPS6KA1, DUSP6, SIRT3, MME, DUSP14, DRAM1, MMP7, CRISPLD2, PDGFA,
SCGB1A1, ALOX5, PHLDA2, ALDH2, GADD45A, H1-0, MET, SLC7A11, HERPUD1, PGGHG, MTHFD2, EIF4EBP1, SCPEP1, TMPRSS2, SMARCA1, PCK2, PHLDA1, KRT17, S100A11, INPP1, CARS1, CD9, H2AC6, BTG2, CLDN4,
TGM2, ADO, EPHA3, FBN2, SCNN1A, GALNT14, LAMB3, TXNIP, BHLHE41, YARS1, C1orf116, NQO1, CTSZ, KRT7, KRT18, TIMP1, OLFM4, MAP1B, MINDY1, ADGRG1, ST18, TIGAR, GPX1, 1060P11.3, SRC,
AMIGO2, CXCL13, TACSTD2, ARG2, ICAM1, CDKN1A, ZMAT3, ASNS, LRP10, MICALL1, YBX3

Decreased expression (88):
ASPM, BARD1, BEX3, BIRC5, C6orf62, CA12, CCNA2, CD36, CDC25A, CDC25B, CDCA4, CDK1, CDKN3, CHEK1, CHRNA3, CLC, CXCL12, CYP51A1, DCK, DLC1, DLGAP5, DTL, ENPP2, FABP5, FABP7,
FEN1, GGH, GINS1, GINS2, GPR37, HBB, HELLS, HMGB2, HMGCR, HMGCS1, HSPA2, IDI1, IL1R1, IL1R2, KIF11, KIF20A, KLF4, LPIN1, LPL, MAD2L1, MCAM, MCM2, MCM4, MELK, MGLL,
MSH6, NR1H2, NR2F2, NUSAP1, OIP5, OPN3, PAICS, PAPSS2, PBK, PCLAF, PLEKHJ1, POLE2, PPIF, PRC1, PUDP, PXMP2, RGS5, RPA1, RRM2, SCD, SKP2, SPTSSA, SQLE, STC1, STMN1,
TCTN1, TENT5A, TFDP1, TFF3, TFRC, TMPO, TOP2A, TSPAN7, TUBB2A, UBE2C, UGCG, YKT6, ZWINT
